Organism: Homo sapiens
Source: CM4AI KOLF21J CRISPRi Gene Perturbation Atlas, Harmonizome

Up-regulated genes (251):
SLC6A17, SIM2, EBF3, SPRR2F, MINAR1, LITAF, CD5, MYL10, C11orf86, RBM5, OR4F17, PADI1, AHSG, ACR, SCN10A, CYS1, TTC29, MAN2A2, SMIM41, RNF17, CPB1, TTLL2, RIMBP2, LOC124902436, F7,
AKR1D1, LTB, F5, SOHLH1, CHRDL2, CRH, SNRNP25, ZNF471, CYP24A1, EMILIN1, DUXB, THPO, HEY1, C11orf52, OXCT2, SLA2, PHOSPHO1, RNF227, FLI1, CYSRT1, CLDN22, ITGA10, MOSPD1, ZNF785, ENGASE,
TRIM77, CDC42EP1, ROPN1B, VNN2, OSTN, GTSF1, PSMA8, C2, PCDHA11, UBN1, SLC22A25, FIMP1, TSKS, WNT3, RASSF6, ZBTB42, WNT9B, HTRA4, ZNF699, SERPINE3, ACP5, SNTA1, KCNU1, SPAG11B, SLC45A2,
TRAPPC1, DENND2D, P2RX2, EMCN, DAPL1, ASIC4, NKX2-6, TCL1B, TMEM217, SCG2, EXOC3L4, DYDC1, SNRPB, TTF1, ANAPC5, DHRS2, SNX29, FBXO15, TNFSF13, DRC5, CEP57L1, COX7A1, CFAP54, MTO1, NIM1K,
TCAF2, CPLX3, RBPJL, MEIS1, PIAS2, MYADM, SIPA1L3, TNFRSF1A, PCDHB14, ZNF436, SMCO1, SSH3, TMEM175, GSG1L, FGF23, WFDC1, TP53I11, TBC1D22A, THBD, UBA2, FGD2, TMEM230, ODAPH, FRK, TRPM3,
MUCL3, A3GALT2, PI16, FBXO47, C21orf91, LANCL3, LRRC73, SERHL2, TEKT1, BLNK, SUN3, LRRC51, TMEM190, TFAP2A, GPX5, OCA2, CBY3, KCNK12, KIAA1755, PAX9, LCAT, CIROZ, KCND2, CX3CR1, CFLAR,
RASGRF1, PFDN5, FOXO6, GREM1, REELD1, SLC22A9, WFDC13, RYR3, LRRC2, LGALS2, SLC25A41, PDCL2, LRRC56, CRYBA1, ACP4, TEX101, ANGPTL3, CD177, LCNL1, WAC, LDHC, TEX13B, ZCCHC7, HBA2, TRIM69,
GALNT5, PF4V1, SLC22A16, GTF2A1L, MSX2, AMN, RIIAD1, TMEM14C, SPMAP1, PDZRN4, ZNF541, MS4A13, SLC2A7, KMO, MKRN3, PASK, CEACAM20, SMIM31, DCLRE1A, CYP26A1, MMP12, GNAT3, OR51B5, ARSH, CATSPERT,
SSMEM1, IL21R, ZKSCAN5, TMEM240, DRD3, TCHH, URAD, TINAGL1, NFYB, C5, ATP10B, GPR52, MON1A, VEGFC, PTPRM, GNPTG, ZNF441, RGL2, ASCL2, ADORA3, TBXT, SIRPG, TNNI1, PSKH2, BCL11B,
GIPC3, EIF4H, SUMO2, USF3, DIO3, CUL3, HNF1B, RGL4, SYCP3, KHDC1L, CT55, SLC26A1, MT1X, SUSD3, DBF4B, H2BW1, ABCA4, FBRSL1, CLCNKA, CIMIP3, KLHDC8A, NPFF, RSAD2, SLC37A2, SHE,
RASSF10

Silenced gene: KLK8
